Gene list: Monocrotaline_HepG2/C3A
Species: Homo sapiens
Database: Harmonizome dataset Tahoe Therapeutics Tahoe 100M Perturbation Atlas
Description: Monocrotaline perturbation in HepG2/C3A cell line (Tahoe Therapeutics)
Set type: drug perturbation
Association: gene-drug perturbation associations by differential expression of gene following drug perturbation
Measurement: gene expression by RNA-seq

Increased expression (100):
- FNDC3B (fibronectin type III domain containing 3B)
- ERRFI1 (ERBB receptor feedback inhibitor 1)
- SERPINA1 (serpin family A member 1)
- LRMDA (leucine rich melanocyte differentiation associated)
- ROBO1 (roundabout guidance receptor 1)
- FHIP1A (FHF complex subunit HOOK interacting protein 1A)
- RALGAPA2 (Ral GTPase activating protein catalytic subunit alpha 2)
- DTNA (dystrobrevin alpha)
- VPS54 (VPS54 subunit of GARP complex)
- TNFAIP3 (TNF alpha induced protein 3)
- PABPC1 (poly(A) binding protein cytoplasmic 1)
- SESTD1 (SEC14 and spectrin domain containing 1)
- INSIG2 (insulin induced gene 2)
- WDFY2 (WD repeat and FYVE domain containing 2)
- ID2 (inhibitor of DNA binding 2)
- SOD2 (superoxide dismutase 2)
- GBE1 (1,4-alpha-glucan branching enzyme 1)
- KDM7A (lysine demethylase 7A)
- PSME4 (proteasome activator subunit 4)
- GOLGA4 (golgin A4)
- MAP4K3 (mitogen-activated protein kinase kinase kinase kinase 3)
- AFDN (afadin, adherens junction formation factor)
- ELL2 (elongation factor for RNA polymerase II 2)
- PTK2 (protein tyrosine kinase 2)
- FMNL2 (formin like 2)
- ARHGEF12 (Rho guanine nucleotide exchange factor 12)
- KIAA1217 (KIAA1217)
- HIVEP2 (HIVEP zinc finger 2)
- GMDS (GDP-mannose 4,6-dehydratase)
- PPP2R5E (protein phosphatase 2 regulatory subunit B'epsilon)
- DDIT4 (DNA damage inducible transcript 4)
- DENND4A (DENN domain containing 4A)
- SLC41A2 (solute carrier family 41 member 2)
- FHIT (fragile histidine triad diadenosine triphosphatase)
- PTBP3 (polypyrimidine tract binding protein 3)
- MYO1B (myosin IB)
- MDM2 (MDM2 proto-oncogene)
- HELZ (helicase with zinc finger)
- ARHGAP12 (Rho GTPase activating protein 12)
- NFATC2 (nuclear factor of activated T cells 2)
- BTAF1 (B-TFIID TATA-box binding protein associated factor 1)
- ZNF292 (zinc finger protein 292)
- YAP1 (Yes1 associated transcriptional regulator)
- MAP3K2 (mitogen-activated protein kinase kinase kinase 2)
- UBA6 (ubiquitin like modifier activating enzyme 6)
- UACA (uveal autoantigen with coiled-coil domains and ankyrin repeats)
- FAM13A (family with sequence similarity 13 member A)
- NFAT5 (nuclear factor of activated T cells 5)
- RNF19A (ring finger protein 19A, RBR E3 ubiquitin protein ligase)
- BRWD1 (bromodomain and WD repeat domain containing 1)
- TFPI (tissue factor pathway inhibitor)
- KMT2C (lysine methyltransferase 2C)
- RAPGEF1 (Rap guanine nucleotide exchange factor 1)
- RREB1 (ras responsive element binding protein 1)
- VPS13A (vacuolar protein sorting 13 homolog A)
- HERC4 (HECT and RLD domain containing E3 ubiquitin protein ligase 4)
- MALT1 (MALT1 paracaspase)
- RPLP0 (ribosomal protein lateral stalk subunit P0)
- NEDD4L (NEDD4 like E3 ubiquitin protein ligase)
- UBE2D3 (ubiquitin conjugating enzyme E2 D3)
- ARFGEF3 (ARFGEF family member 3)
- PSD3 (pleckstrin and Sec7 domain containing 3)
- SLC6A14 (solute carrier family 6 member 14)
- SLC11A2 (solute carrier family 11 member 2)
- TBL1XR1 (TBL1X/Y related 1)
- MLLT10 (MLLT10 histone lysine methyltransferase DOT1L cofactor)
- PLIN2 (perilipin 2)
- PTPRM (protein tyrosine phosphatase receptor type M)
- MBNL2 (muscleblind like splicing regulator 2)
- CLASP1 (cytoplasmic linker associated protein 1)
- BHLHE40 (basic helix-loop-helix family member e40)
- ACSL5 (acyl-CoA synthetase long chain family member 5)
- TNFRSF10D (TNF receptor superfamily member 10d)
- SBF2 (SET binding factor 2)
- GRK3 (G protein-coupled receptor kinase 3)
- SEC24A (SEC24 homolog A, COPII component)
- PUM2 (pumilio RNA binding family member 2)
- IGF2BP2 (insulin like growth factor 2 mRNA binding protein 2)
- PIK3C2A (phosphatidylinositol-4-phosphate 3-kinase catalytic subunit type 2 alpha)
- ARHGAP26 (Rho GTPase activating protein 26)
- NBAS (NBAS subunit of NRZ tethering complex)
- WAC (WW domain containing adaptor with coiled-coil)
- NUP58 (nucleoporin 58)
- SDC4 (syndecan 4)
- JMJD1C (jumonji domain containing 1C)
- CCDC6 (coiled-coil domain containing 6)
- LCORL (ligand dependent nuclear receptor corepressor like)
- MKLN1 (muskelin 1)
- ESYT2 (extended synaptotagmin 2)
- NR6A1 (nuclear receptor subfamily 6 group A member 1)
- AKAP13 (A-kinase anchoring protein 13)
- EML4 (EMAP like 4)
- PHYHIPL (phytanoyl-CoA 2-hydroxylase interacting protein like)
- GLS2 (glutaminase 2)
- RPS6KA3 (ribosomal protein S6 kinase A3)
- NAMPT (nicotinamide phosphoribosyltransferase)
- TCERG1 (transcription elongation regulator 1)
- AUH (AU RNA binding methylglutaconyl-CoA hydratase)
- PHF21A (PHD finger protein 21A)
- PDZD8 (PDZ domain containing 8)

Decreased expression (100):
IGF2 FN1 MT2A RPS27A HSPA5 TIMP1 TMSB10 ITGA2 RPS19 EEF2 UBC FTL AKAP12 VCL RPLP1 NKD1 RPS8 GAPDH C3 TM4SF1 BCL2L1 SCD ANKRD1 FAM107B TPT1
JUN APOE FOXP1 HSP90B1 RPLP2 NAP1L1 PTMA RPL34 ACTN4 TNFSF14 LOC112694756 RPS29 SLC2A3 UBASH3B RPS24 RPS3 AHNAK LMCD1 RPL23 EIF1 HNRNPU RACK1 RPL37A RPL5 LAMA4
RPL31 ITGA1 RPS21 RPS17 PDLIM5 RPL36A RPS13 DHRS3 RRBP1 A2M IGF1R RPL11 FRMD5 CALR RPL37 RERE NPM1 MYL12A RPL35A RPL19 FAT1 CANX APOA2 VMP1 AOPEP
EGR1 RPS16 HNRNPA2B1 CTSB HDLBP B2M PNISR PRRC2C NFATC3 POLR2A ACTN1 GNAS DSPP RPS12 PPP1R12A SNTB1 RPL38 MYH9 TGFBI ACTG1 SF3B2 DNAH17 RPS15 STAU1 RPL12
